Organism: Mus musculus
Source: Enrichr library HDSigDB Mouse 2021
Set type: gene signatures collected for Huntington's disease research
Resource: https://www.hdinhd.org/

Genes (385):
Asrgl1, Adcy2, Tmeff1, Myoc, Ddn, Lamp5, Th, Slain1, Slc7a10, Fbxw7, Tspan2, Slc1a2, Josd2, Ptch1, Tmem229a, Cdhr4, Id3, Slc39a12, Cpne9, Ttyh3, Eps8, Gltp, Ntrk2, Nsg1, Fbxo2,
Itgb4, Slc6a2, Glul, Sorcs2, Vstm2b, Mgat5b, Frmd8, Kcng4, Usp29, Dbi, Caln1, Slc3a2, St3gal1, Gja1, Il33, Slc6a11, S1pr1, Adgrg2, Cyp46a1, Kcnq4, Acsl3, Penk, Id2, Hoxd1, Fa2h,
Aspa, Vstm2l, Sfxn5, Insig1, Efhd1, Csrp1, Dbx2, Gal3st1, Pdzd2, Atp1b1, Prok1, St3gal4, Cck, Sema7a, Desi1, Il1rap, Slc6a5, Lgi4, Abhd3, Gpr153, Cpne4, Apoe, Ngef, C1ql1, Smox,
Tst, Rhog, Gria1, Pitpnc1, Fads2, Epop, Cabp7, Plcxd2, Stac, Gna12, Atp1a2, Htr1b, Sst, Nnat, Paqr8, Ttyh1, Htr1a, Htra1, Hpcal1, Hhip, Coch, Scrt2, Trim8, Gls, Cnp,
Ccp110, Cplx2, Kcnip2, Rgcc, Rasd1, Mmd2, Nrn1, Slc14a1, Plp1, Cbln1, Syt3, Padi2, Slc7a11, Itih3, Camk2a, Myh7, Smoc2, Prr18, Calb2, Cdh22, Fgfr3, Pter, Ptk2b, Cst3, Phox2b,
Mtss2, Gpr139, Kcnk9, Dlgap3, Pvalb, Cables1, Prss35, Nxph4, Cmtm5, Bhlhe41, Gpr88, Lgi2, Lix1, Igsf21, Zbtb40, Vstm4, Kcnh2, Lxn, Entpd2, Kcnj10, Olig1, Prnp, Cxxc5, Slc24a4, Fabp5,
Hrh3, Gjd2, Kcnip4, Phkg1, Jun, Kcnh3, Etnppl, Paqr7, Rbfox1, Gpr26, Mpv17l2, Nefl, B3gat1, Mal, Rcn2, Metrn, Nptx2, Wnt7a, Slc6a4, Mlc1, Mafa, Hmgcs1, Cldn11, Sort1, Camkv,
Tmod1, Them6, Ssbp3, Rims4, Crh, Cd81, Rph3a, Dbp, Opalin, Nkx6-2, Pllp, Dkk3, Igfbp5, Fam181b, Smpd3, Pou4f1, Tril, Tesc, Dio2, Per3, Tlcd1, Stum, Mafb, Kcnc3, Sphkap,
Zmynd8, Msmo1, Homer3, Rbfox3, Nefm, Sparcl1, Lrig1, Cryba2, Atp13a4, Dlg4, Id4, Drc12, Cpne6, Septin2, Slc18a2, Farp1, Tpbgl, Plpp3, Pgs1, Bhlhe40, Aqp4, Kcnk13, Nell1, Erbb3, Scn1b,
Lcat, Tmem47, Aldoc, Dbh, Slc25a18, Idi1-ps1, Ptms, Megf11, Hey1, C1qtnf4, Calb1, Kit, Gfap, Clstn2, Grm4, Tprkb, Kazn, Enho, Rundc3a, Rida, Doc2a, Nrgn, Usp53, Ednrb, Psd2,
Pcp4, Tle5, Gprc5b, Pex5l, Kcnn2, Scn4b, Myorg, Olfm1, Scn3a, Lypd6, Atp1b3, Camk2n1, Scrt1, Pls1, Cdk2ap1rt, Lfng, Gal, Mid1ip1, Crtac1, Tef, Ajap1, Itpkb, Necab3, Zmiz2, Sqle,
Smyd1, Maf, Nppc, Nhsl1, Prkcd, Paqr6, Stmn1, Dusp1, Kcnc1, Tph2, Lzts1, Phka1, Rimkla, Neurl1b, Efhd2, Fads1, Ak4, Arhgef26, Baalc, Cacna1g, Lrrc49, Slc6a1, Calm1, Nr2f6, Fam53b,
Slc4a4, Uba52, Rhob, Pdlim2, Kcnab1, Mmp15, Snap25, Mlf2, Gsg1l, Kctd5, Pla2g7, Igsf1, Nrcam, Rnd2, Necab2, Myo5b, Plekho2, Ier5l, Rcor2, Fdps, Stoml3, Gnas, Kcng1, Gas7, Clmn,
Ndrg2, Hsd11b1, Gpam, Ypel5, Magt1, Fgfrl1, Shisal1, Mdfi, C1ql3, Adra1d, Syt7, Agt, Cabp1, Sh3pxd2b, Abhd17a, Fzd1, Fjx1, Klk6, Ablim2, Pmm1, Ncs1, Ano2, Nptx1, Sv2b, Tyro3,
Slc24a3, Cadm4, Btbd17, Prdx6, Ckb, Ngfr, Stk39, Cnih3, Lypd1, Nkain1, Atp1b2, Arhgef4, Adamts2, Gjb6, Bfsp2, Spp1, Vwa1, Kirrel3, Sparc, Arsg, Dmp1, Arc, Gpr37l1, Ccdc187, Pcdhac1,
Phyhipl, Slc6a9, Trh, Cartpt, Sdc4, Col11a2, F3, Ntsr2, Them4, Whrn

Gene list: Genes Down-Regulated In Inferior Olive Of 12 Week Old Atxn1[154Q/2Q] Vs WT GSE122099
Study: GSE122099
